# Synteny hafts chromosomesa mouse human, PMC5774710 (Table2)

Organism: Mus musculus
Source: Enrichr library Table Mining of CRISPR Studies
Set type: hits from tables of published CRISPR screens

Genes (47):
- Ankrd55 (ankyrin repeat domain 55)
- Bicc1 (BicC family RNA binding protein 1)
- Cd83 (CD83 antigen)
- Cdkn1a (cyclin dependent kinase inhibitor 1A)
- Cdnf (cerebral dopamine neurotrophic factor)
- Chordc1 (cysteine and histidine rich domain containing 1)
- Commd10 (COMM domain containing 10)
- Dapp1 (dual adaptor for phosphotyrosine and 3-phosphoinositides 1)
- Diras2 (DIRAS family, GTP-binding RAS-like 2)
- Edrf1 (erythroid differentiation regulatory factor 1)
- Ehhadh (enoyl-Coenzyme A, hydratase/3-hydroxyacyl Coenzyme A dehydrogenase)
- Ephb3 (Eph receptor B3)
- Fam107b (family with sequence similarity 107, member B)
- Fat3 (FAT atypical cadherin 3)
- Fgfr1 (fibroblast growth factor receptor 1)
- Gadd45g (growth arrest and DNA-damage-inducible 45 gamma)
- Galnt2 (polypeptide N-acetylgalactosaminyltransferase 2)
- Gramd2b (GRAM domain containing 2B)
- Gtf2f2 (general transcription factor IIF, polypeptide 2)
- Gucy2d (guanylate cyclase 2d)
- Habp2 (hyaluronic acid binding protein 2)
- Inhba (inhibin beta-A)
- Lhx1 (LIM homeobox protein 1)
- Map3k1 (mitogen-activated protein kinase kinase kinase 1)
- Mrm1 (mitochondrial rRNA methyltransferase 1)
- Mttp (microsomal triglyceride transfer protein)
- Nfib (nuclear factor I/B)
- Myc (Myc proto-oncogene, bHLH transcription factor)
- Pvt1 (Pvt1 oncogene)
- Rap1b (RAS related protein 1b)
- Saxo6 (stabilizer of axonemal microtubules 6)
- Sema6a (sema domain, transmembrane domain (TM), and cytoplasmic domain, (semaphorin) 6A)
- Siva1 (SIVA1, apoptosis-inducing factor)
- Srsf3 (serine and arginine-rich splicing factor 3)
- Sugct (succinyl-CoA glutarate-CoA transferase)
- Tacc1 (transforming, acidic coiled-coil containing protein 1)
- Tcf7l2 (transcription factor 7 like 2, T cell specific, HMG box)
- Tex36 (testis expressed 36)
- Tfam (transcription factor A, mitochondrial)
- Tfap2a (transcription factor AP-2, alpha)
- Thap1 (THAP domain containing, apoptosis associated protein 1)
- Tmem179 (transmembrane protein 179)
- Tpt1 (tumor protein, translationally-controlled 1)
- Trib1 (tribbles pseudokinase 1)
- Tsku (tsukushi, small leucine rich proteoglycan)
- Urb2 (URB2 ribosome biogenesis 2 homolog (S. cerevisiae))
- Zdhhc21 (zinc finger, DHHC domain containing 21)

Study: PMC5774710
